Gene list: Nucleotide Excision Repair Step 3: DNA Damage Verification And Incision CHDI110
Species: Homo sapiens
Database: Enrichr library HDSigDB Human 2021
Set type: gene signatures collected for Huntington's disease research
Resource: https://www.hdinhd.org/

Genes (18):
- CDKN1A (cyclin dependent kinase inhibitor 1A)
- CEP164 (centrosomal protein 164)
- ERCC1 (ERCC excision repair 1, endonuclease non-catalytic subunit)
- ERCC4 (ERCC excision repair 4, endonuclease catalytic subunit)
- ERCC5 (ERCC excision repair 5, endonuclease)
- ERCC6 (ERCC excision repair 6, chromatin remodeling factor)
- PARP1 (poly(ADP-ribose) polymerase 1)
- PCNA (proliferating cell nuclear antigen)
- RFC1 (replication factor C subunit 1)
- RFC2 (replication factor C subunit 2)
- RFC3 (replication factor C subunit 3)
- RFC4 (replication factor C subunit 4)
- RFC5 (replication factor C subunit 5)
- RPA1 (replication protein A1)
- RPA2 (replication protein A2)
- SIRT1 (sirtuin 1)
- TP53 (tumor protein p53)
- XPA (XPA, DNA damage recognition and repair factor)
